LJP005 HA1E 24H-NVP-AEW541-10
Homo sapiens, Enrichr library LINCS L1000 Chem Pert

Set type: genes differentially expressed after treatment with a drug or compound
Resource: https://clue.io/

Up-regulated or higher (96):
ACAT2, ALDH3A2, ARL4C, ARMCX1, ATP9A, BCL6, CAMK2N1, CAST, CD44, CD52, CD55, CEBPD, CES2, CREBL2, CRYBG1, CTSD, CTSK, CUTA, CYP51A1, DCLK1, DIP2C, DMXL2, DPP4, DPYSL2, EBP,
ELOVL6, ETV1, EVI2A, FADS1, FADS2, FBN2, FDFT1, FDPS, GLRX, GNPDA1, GPNMB, GPX4, GREM1, GRN, HBP1, HMGCS1, HNMT, IDH1, IDI1, IGFBP2, INSIG1, IRS2, KCNJ2, LDLR, LIMCH1,
LMO3, LPAR6, MAFB, MAN1C1, MSMO1, MTSS1, N4BP2L1, NPC1, NVL, ORAI3, OSBPL1A, PAPSS2, PCLO, PHYH, PIK3IP1, PLAAT4, PLEKHA5, PNPLA3, PSAP, PTPRO, RAB13, RCBTB2, RHOV, SC5D, SCD,
SLC27A3, SLC39A8, SPP1, SQLE, SQSTM1, SRD5A1, TBC1D15, TCF7L2, TFPI, TKT, TM7SF2, TMEM35A, TMEM97, TMT1A, TPP1, TRAPPC6A, TRIM2, TXNIP, VAT1, VDAC1, ZNF318

Down-regulated or lower (84):
ACTC1, ADAM19, ADM, AKAP12, ALDH1A3, ASNS, ATF3, ATF5, BNIP3, BTG3, CADM1, CALD1, CAVIN1, CCL2, CDC42, CDH2, CLIC4, COL5A1, COL9A3, CXCL8, DDX21, DEFB1, DHRS2, DLC1, EDN1,
EGF, FABP5, FAM30A, FILIP1L, FOLR1, G0S2, GADD45A, GBP1, GJA1, HIGD1A, HILPDA, IGFBP3, ITM2A, JMJD6, KRT10, LAMB1, LOX, LYPLA1, MARS1, MFAP5, MYCBP, MYL9, NFKBIA, ODC1, OXTR,
P4HA2, PAICS, PDGFA, PDLIM5, PLAGL1, PLAT, PLOD2, PRDX4, PSAT1, RBP1, RGS4, SERPINE1, SLC2A1, SLC39A14, SLC7A1, SRP72, STC2, TAGLN, TCF4, TGFB1I1, TGM2, TMED9, TMEM47, TNFAIP3, TNS1,
TPM1, TPM2, TPM4, TSPAN13, TUBB2A, TUBB6, VLDLR, YWHAE, ZYX
